Sinensetin
Homo sapiens, Enrichr library LINCS L1000 Chem Pert Consensus Sigs

Set type: genes differentially expressed after treatment with a drug or compound
Resource: https://maayanlab.cloud/sigcom-lincs/#/Download

Up-regulated or higher (248):
LAMP5, TYRP1, CEP55, VNN1, SLC38A6, ACOX1, DPP4, SH3GLB2, F2RL1, NIPSNAP1, EHD4, MGAM, COL8A1, COX7A1, LGALS4, SULT1C2, CD14, IFIT1, SCGB2A1, HS3ST1, IMPA2, ACSL1, ASRGL1, GSTA1, ENC1,
LRIG1, EPHB6, RMND1, ADAMTS5, TOX3, LACTB2, GATM, NUP85, MARCKSL1, HLA-F, PLXNC1, TRIB2, SOX9, ACTN1, BEX3, PDP1, CRP, RBM47, CNN3, APOH, TFF3, SH3YL1, STAB1, COL10A1, PLEKHA5,
CX3CR1, SORL1, TACSTD2, TTK, COPS7A, IFI44, WLS, FCGBP, TNFSF10, FCGR2A, PSIP1, PKP2, WWP1, NUDT2, OLFML2B, PER3, PGGHG, CPSF1, PLEK2, ALDOB, CDK5RAP3, EXOC5, RAPGEF5, RBBP5, RIDA,
IMPDH2, CLDN3, CA2, CAP2, SLC44A4, IL33, THBS1, PEX6, CLEC5A, USP18, TESC, SMCO4, GJA1, COL5A1, PLAAT3, STOML2, ENPP4, CPQ, TPD52L1, PCCB, PAK1, DCTN3, ECI1, TMPRSS3, BPHL,
RRAGD, CLNS1A, KCTD12, CPVL, PNMA1, DAXX, COL3A1, ST3GAL6, RAB11A, TUBB2A, IL20RA, INTS8, CCNE2, TDO2, PIK3C2B, PAPSS1, LYZ, FDXR, MRPS16, COLEC11, TM4SF4, SMARCD3, DCAF10, TFF2, MYB,
ZNF185, RNF128, BHLHE41, TCN1, TSPAN8, AP1S2, PFKL, SYNJ2, GATA6, NREP, PUF60, ANO1, CA9, NDC80, GCA, HAL, RFC2, TNNT1, HSPA4L, ALOX5, INTS3, MLF2, GASK1B, SPAG1, MACROD1,
SH3BGRL, PLEKHB1, VTI1B, MSMB, SAMHD1, HOXB2, KDELR3, GAS1, BASP1, PEX3, TFF1, SERPINB1, ACAD8, CUEDC1, LTF, SFRP4, ANKRD46, E2F2, MYRF, MNDA, CDKN2C, FGFR4, NID2, CCNF, PDCD2,
STUB1, STAR, ENPP1, PILRB, IFT57, ABCD3, CALB2, AZGP1, ATP6V1D, POLD4, FOXN3, PODXL, COL11A1, HLA-B, DMXL2, KLK6, GSDMB, SESN1, MX1, SNX10, HEPH, TBC1D8B, SGMS1, TSPAN12, TBXAS1,
F5, IRS1, KRAS, ALB, PTPRG, BLNK, ATP5PD, PSMB8, VPS28, PCYOX1, MKNK1, CYC1, DCPH1, AHCYL1, ANXA3, ID2, ALDH2, AKR7A2, WWTR1, NCF2, NMU, IFI44L, EPHX2, HOOK2, ESR1,
P2RX4, RTN3, SMYD3, AGT, MICB, CDS1, CYBB, YAP1, GRN, MORC4, MYBPC1, RECK, HBS1L, PCP4, DLGAP5, SUB1, CYP3A5, ZBTB18, MYO6, WASHC4, NR2F1, SLC1A1, ABLIM1

Down-regulated or lower (248):
ABHD4, ACAN, ACSL3, ADM, AKAP12, AKR1B1, AKR1C1, AKR1C2, ALDH1A3, APOL1, AREG, ASAP2, ATF3, ATP9A, AVPI1, AXIN1, AXL, BHLHE40, BMP2, BMP6, C3, CACNA2D2, CAMK2N1, CAV1, CCDC86,
CCL18, CCL19, CCL5, CD27, CD52, CD79A, CD8A, CD9, CDK6, CEACAM7, CHAC1, CKS2, CLC, CLDN8, CLEC2B, CLEC3B, CNIH4, CPS1, CXCL13, CXCL14, CXCL8, CXCL9, CYB561, DDIT3, DDX21,
DEFA5, DEFA6, DEFB4A, DKK1, DLC1, DMBT1, DNAJB1, DNAJB9, DNPEP, DPM1, DUSP5, DYRK3, EMP1, EPCAM, EPN2, FABP5, FASN, FASTKD5, FBN2, FEZ2, FIS1, FKBP11, FN1, FOSB, FOSL1,
FOXF2, FRZB, FZD10, G0S2, G6PD, GALNT14, GDF15, GLA, GNAI1, GNAS, GNG11, GPRC5A, GPX3, GULP1, GYPC, GZMA, GZMK, HAUS2, HMOX1, HNRNPH1, HOPX, HSPA5, HSPH1, ID1, IDI1,
IER5, IGF2BP3, IGFBP6, IGSF3, IL33R, IL6, INHBA, IRF4, IRS2, JCHAIN, JMJD6, JUN, JUND, KIT, KLRB1, KLRK1, KRT14, KRT17, KRT19, KRT6A, LAMB3, LAMP3, LEFTY1, LPAR1, LPIN1,
LPL, MAFF, MAFG, MAGEA3, MAGEA6, MALL, MAOA, MAPK13, MARK1, MAST4, MMP9, MPO, MS4A1, MS4A12, MT1E, MT1M, MTHFD2, MXRA5, MYH11, MYO9A, NR2F6, NR4A1, NR4A3, NUDT11, NUDT9,
NVL, ODC1, OFD1, OLFML2A, OSER1, PDE4D, PDGFA, PDGFC, PDIA3, PENK, PIGA, PKP1, PLAGL2, PLTP, PMEPA1, POLG2, POLR1B, POLR1D, POU2AF1, PPP1R15A, PPP2R2B, PRDX4, PRNP, PTGS2, PTHLH,
PYGB, RAB21, RAD23B, RAE1, RBMS1, REEP5, RETREG1, RGS1, RGS5, RNF167, RNF24, S100A10, S100A2, S100A7, SAT1, SCD, SCD5, SDC4, SEMA5A, SFTPA2, SFTPB, SFTPC, SFTPD, SGK1, SLC26A3,
SLC2A3, SLC35F2, SLC35G2, SLC7A5, SLCO3A1, SMAD7, SMOX, SORBS3, SOX11, SPOCK1, SPRR3, SRC, SSR4, SST, ST3GAL1, STOM, TAF15, TBX2, TCIM, TENT5C, TFPI, TFRC, TGM2, TIAM1, TIPARP,
TMEM41B, TMEM87A, TMX4, TNC, TNFAIP3, TNFRSF10B, TNFRSF17, TNS3, TOP1, TOX, TSC22D1, TSPAN4, TXNDC15, TXNDC9, UFM1, XRCC2, XYLT1, ZG16, ZMYM5, ZMYND8, ZNF160, ZNF586, ZNF721
